Organism: Homo sapiens
Source: Enrichr library LINCS L1000 Chem Pert Consensus Sigs
Set type: genes differentially expressed after treatment with a drug or compound
Resource: https://maayanlab.cloud/sigcom-lincs/#/Download

Up-regulated or higher (244):
ABHD17A, ADA2, ADAM10, ADGRG2, AKAP8L, AKR1B1, AKT3, ALDH1A1, ALDOA, AMDHD2, AMOTL2, ANKRD10, ANO3, ANXA2, ANXA9, AP3D1, ARGLU1, ARMCX2, ARNT2, ARPP19, ASPM, AURKB, BHLHE41, BLVRB, BSG,
BTBD2, BUB1, C3, CA11, CALR, CAV2, CCN2, CCNB1, CCR5, CDC20, CDC34, CDH2, CFB, CGA, CGRRF1, CHL1, CHST1, CLDN7, CNOT3, COCH, COL11A1, CSRP1, CTSD, CXCL1, CXCL2,
CXCL9, DAPK1, DENND2D, DGCR2, DGKZ, DHRS2, DLGAP5, DOCK4, DPYSL3, E2F2, EFEMP1, EML3, EMX2, ENGASE, F13A1, F2RL1, FASN, FBN2, FEM1B, FLNA, FN1, FOS, FXYD6, FZD2, FZD7,
GABRA2, GBP1, GBP2, GLUL, GOLGA8A, GPR88, GPX2, GPX4, GRIA2, GSTP1, GTF2IRD1, HDGFL3, HLA-DQA1, HOPX, HSPB1, HTRA1, ID1, ID2, ID3, ID4, IER5, IKBKE, IL32, INAVA, IQGAP1,
IRF1, ITM2C, JAKMIP2, JPT2, KDM3A, KIAA0930, KIF5C, KLF2, KPNA2, KRT23, KRT7, LBH, LPAR1, MAGI2, MAP2K2, MAP3K5, MAPK13, MAZ, MBOAT7, ME1, MEF2C, MELK, METRN, MFGE8, MINDY1,
MMP11, MNAT1, MPRIP, MSH6, MSL1, MSRB2, NACC2, NARF, NCKAP1, NDN, NDUFS7, NELL2, NOTCH1, NR0B1, NRCAM, NUSAP1, OBSL1, OIP5, OLFML2A, P2RX7, PAFAH1B3, PAN2, PAQR6, PBX1, PBXIP1,
PCBP4, PCSK1, PDGFD, PIN1, PIP, PITX1, PLCXD1, PLD3, PLEKHM1, PLPP2, PLXNC1, PMEPA1, PNMA2, PPDPF, PPL, PRDX2, PTGER3, PTK2B, PTPN13, PUM2, PWWP3A, PXDN, PYCARD, RAB15, RAB27A,
RABAC1, RCAN2, RGS4, RGS5, RIMBP2, RRM2, RTN2, RUNX1, S100A2, SAMD4A, SCG2, SDC1, SEL1L3, SERPING1, SF3A2, SH3GLB2, SIX1, SLC35E2B, SLC38A6, SMC2, SOD2, SORBS1, SORBS3, SPINK1, SPINT1,
SPP1, SRC, SRPX2, SRSF1, SRSF5, ST3GAL5, ST6GAL1, ST6GALNAC2, STAP2, SUSD4, SVIL, SYNE2, SYT11, TAGLN, TAGLN2, TARDBP, TBC1D16, TCTA, TIA1, TIMM13, TIMP3, TLE2, TLE5, TLN1, TMEM259,
TNFAIP3, TNFRSF17, TP53, TPD52, TPGS2, TPM4, TUBB2B, TUBB6, TXLNA, UBE2M, UBE2S, XYLT1, YPEL5, YTHDF1, ZBED5, ZBTB1, ZMYM2, ZNF266, ZNF512B

Down-regulated or lower (246):
ABCC4, ACSM3, ADAM9, ADAMTS5, ADGRG6, ADK, AGT, AIFM1, AK4, AKAP8, ALDH6A1, ALOX5AP, AMPH, ANO1, ANPEP, ANXA3, AOC1, APOC2, ARG1, ASRGL1, ASS1, ATF5, BAD, BAZ1A, BBX,
BCCIP, BCL2A1, BTG1, BTK, BUD31, C4BPA, CA12, CCDC59, CD2AP, CD36, CD83, CD86, CD93, CDKN2A, CEACAM1, CEACAM6, CFLAR, CH25H, CNOT4, COL1A1, COL6A3, COPS7A, COQ8A, CREM, CSF2RB,
CSNK1G3, CTSG, CXCL14, DDX10, DDX21, DIMT1, DMAC2L, DNAJA3, DNM1L, DUSP5, DUSP6, EAPP, EFNB2, EIF6, ENOPH1, ENPP2, EPS8, ERAP2, ESF1, ETNK1, EYA2, FABP6, FAM13A, FAS, FBP1,
FBXO21, FCER1G, FCGR3B, FERMT2, FEZ1, FKBP14, FOXD1, FUT1, G0S2, GALNT3, GCNT3, GGPS1, GNAI1, GNG11, GOLIM4, GPM6B, GPR65, GSTZ1, HBB, HPGDS, HPRT1, HS3ST1, HSD11B2, HSD17B12, IER3,
IFI27, IFI44, IFI44L, IFI6, IFIT1, IGFBP4, IGFBP5, IL18RAP, IL1B, IL1RN, ISG15, ITGAE, KCNJ15, KLK11, LAMP3, LANCL2, LAPTM4B, LEPR, LPXN, LRP8, LSM6, LY86, LYN, LYRM2, MAOB,
MGLL, MME, MMP12, MRPL13, MRPL49, MRPS35, MSRA, MT1E, MT1F, MT1G, MT1H, MT1M, MT1X, MTMR1, MX1, MXI1, MYLK, NAV3, NDUFAF4, NOP16, NQO2, NR2F1, NR2F2, NRIP3, NSFL1C,
NT5E, NUDT9, NUP58, NXN, P2RX5, PAK1IP1, PCK2, PCNA, PHLDA1, PIK3CA, PLAC8, PLEK, PLGRKT, PLIN2, PLP2, PLS1, PLTP, POLE2, POLG2, PSAT1, PTGES, PTS, PTX3, PUM1, PUS7,
PVALB, QKI, RAB8B, RBM34, RETREG1, RHOF, RNASE1, RPS4Y1, RPS6KA5, RRAS2, RSAD2, RXYLT1, S100A12, S100A9, SAMSN1, SAT1, SERPINA1, SERPINA3, SERPINA5, SERPINB6, SERPINB9, SERPINE2, SFN, SIKE1, SINHCAF,
SLC22A4, SLC25A5, SLC35A3, SLC39A14, SLC39A4, SLC4A4, SLC5A6, SMYD3, SNAP25, SOBP, SOX9, SRGN, STEAP1, STK39, TAF2, TCN1, TFPI, TFRC, TGFBR3, TIGAR, TIMM22, TMC5, TMPRSS2, TNC, TNFAIP8,
TNFRSF21, TRAP1, TRIM8, TRMT112, TSPAN7, TST, TXNIP, TYROBP, UGCG, UQCRH, VCL, VDR, VSNL1, WASF3, WDTC1, XCL1, YME1L1, ZBTB10, ZBTB18, ZBTB35, ZFP36L1

Gene list: ONO-4817
